Organism: Homo sapiens
Source: Enrichr library HDSigDB Human 2021
Set type: gene signatures collected for Huntington's disease research
Resource: https://www.hdinhd.org/

Genes (381):
VCAN MT-ND2 C2CD5 SCD DNAH11 INF2 TRIM59 KIF13B KLHL3 GJA1 TNPO1 SMIM3 CLDN11 PKD2L1 DPY19L3 LGR6 TEAD1 SLC25A37 ADARB1 ST18 SEMA6D CCP110 HTT ATP6V0A2 RGS20
QDPR GFOD1 GAREM1 UBR5 PLEKHG4 CROT FKBP5 TTYH1 RPE65 PITPNC1 DMPK UNC5B HAPLN2 STARD8 CA2 ADAM19 ITIH3 LZTFL1 RASGRP3 TTLL3 FGFR3 RILPL1 TP53INP2 ZHX2 S1PR1
GRM3 TMC4 GCNT1 SCGN HIPK4 MAP2 CABLES1 ABHD3 CFAP69 MSI2 LIMS2 PTCD3 DDAH1 PDE8A SP9 NKTR TRAIP CEP83 PHKA1 DLX6-AS1 KIAA0753 DUSP19 LUC7L BANP DMKN
MAPK4 ZNF398 MOBP GALNT7 PHLPP1 VHL NAT8B AKAP13 ASPA NDRG1 RNF20 CLMN PACSIN2 ITPK1 ETNPPL FERMT2 PLEKHG1 SLC1A3 CLIC5 ORC4 SPRED1 IL33 IQCJ-SCHIP1 KLHDC7A SHISA7
SLF2 BCLAF3 FAM171A1 SMAD5 AHCYL1 GRIN2C MLPH ASB4 ST8SIA2 LGR5 PAQR8 RIN2 MKI67 DAAM2 TMEM86B RASL10B B3GALT5 CSDC2 PLCD4 SLAIN1 PRSS23 FAM107A METTL17 HEATR6 GRM4
FA2H ERMN MFAP3L ATP10A ARHGAP5 MFSD2A MEGF11 KCNK13 SRRM1 FAR1 INPP5J SIPA1L1 HIF3A NDUFAF4 MAP7 TBX3 TBC1D4 ZNF397 WWC1 GJC3 MYO6 P3H3 PDP1 ACAP2 EDNRB
SCHIP1 CCNT2 SLFN5 ANKRD13C NAT8 KCNN2 GPRC5B SEMA4A SSH2 PITPNM2 DAPK1 CA11 PRPF38B ITGA9 CHI3L1 EPHX2 CYP4F11 DESI1 DDI2 KIAA0930 INPP5A INAFM2 ABI3BP STK38 IREB2
RASD1 CPM ZIC3 TMEM229A JCAD SCRT2 PLP1 ABLIM2 SACK1D ZNF207 TMOD1 PAXBP1 ZBTB16 ZNF384 CABP7 CYP4F12 DGAT2L6 ZMYM6 CDH19 PLA2G7 TSPAN2 TESC SFXN5 PICALM ARRDC3
KMT5C PLEKHA2 VCL SLC4A11 DTNA GATM SREK1 CDHR4 TIAL1 SRSF10 RB1 FAM184A TRANK1 FIP1L1 LINGO3 SENP8 HOMER2 WNK1 CFAP74 ZNF280D ARRB1 NEDD4L SLC4A4 GPR153 GPAM
IGSF11 GPR83 FMNL2 ZCCHC7 ELOVL1 DDHD1 PIK3C2B MEGF10 ERBIN SNRNP48 ZHX3 ZBTB17 PPP1R16B PRR5 KLHL29 FBLN2 DNAJC1 COL20A1 SH2D5 EML5 ARK2C SLC6A11 DIO2 HTRA1 FAM193B
NDRG2 DOCK10 UGT8 IGFBPL1 SCCPDH OMP PRR18 MERTK EFHD1 AMT TMT1A TAMALIN SEMA5B SELENOP PDE9A NHSL2 MIR124-1HG SLC39A2 FNBP1 NTRK2 KCTD1 TANC1 BAIAP2 ST3GAL4 PTPRVP
ACOT11 TRIM2 LRP8 ARHGAP31 FUBP1 ACSL3 GPR17 LIX1 WIPF3 PXDN ELAPOR1 FAT3 LONRF3 ARPP21 RFX4 SASH1 NECTIN1 CERS6 LZTS3 ADGRL4 EPHA10 CCDC141 SYNE4 ZMYND8 AGO3
NEK1 LUZP2 ABCC4 PIM1 FGD6 QKI TIMP4 CHST11 RALGPS2 CELF2 MCF2L GLUL CDKN1A SP8 LRCH3 CHST2 MAP4K5 EPS8 CYP4F2 PLPP3 ZMIZ1 TGFA FRMD7 DNAH10 SLC1A2
DUSP11 PTCH1 ZNF329 APLN FAM120A NOSTRIN ZNF664 TAF4 CYP4F3 RHOG FNDC3B HIP1 ANKS1B PPP4R4 PLK5 IVNS1ABP VIPR2 CCN4 GDPD5 MEG8 MBP TRIM9 PPIG EPN2 HEATR1
RIN1 SUPT20H CDYL2 ZDHHC20 COL4A1 MAL NPTX2 ERI2 MFGE8 CAMK2N1 SHISA3 GPM6B KCNJ10 FADS1 DAAM1 DOC2GP COL4A2 GLDC SRSF7 ASRGL1 MDN1 CYP2J2 RYR1 HPN CLMP
NWD1 MYO9B MFN1 GPT PTPRZ1 TXLNG

Set: Down-regulated Genes In Cortex Of 10 Mon HD Q140 Mice Vs Q20 GSE78272
Study: GSE78272
